Gene list: LJP005 MDAMB231 3H-trametinib-1.11
Species: Homo sapiens
Database: Enrichr library LINCS L1000 Chem Pert
Set type: genes differentially expressed after treatment with a drug or compound
Resource: https://clue.io/

Up-regulated or higher (49):
AKR1C1, AKR1C2, ARID5B, ASS1, ATP11B, BAMBI, BASP1, CDC50B, CDKN1B, CLIC3, COCH, CRELD2, CRTC3, CTDSPL, EFEMP1, EFNA1, EPAS1, FBLN1, FHL1, GPX3, GPX4, HACD1, HOOK2, HSPA1A, HSPA2,
ID3, IMPA2, JAK1, LAMP3, LIMCH1, NFKBIA, NGRN, NR3C1, OBSL1, OPN3, PCP4, PER3, PRUNE1, RHOD, S100A8, SFN, SMAD6, SMYD3, SPINT2, STC2, TFRC, TNS1, TNS3, TPM1

Down-regulated or lower (121):
ABHD2 ADRB2 AGTR1 AIM2 ALCAM ANO1 ARHGDIB ARHGEF2 BIRC2 BTN3A2 C6orf62 CAMK2N1 CARTPT CCN2 CCND1 CD58 CEACAM1 CHN1 CHST1 COTL1 CRIP2 CRYBG1 CXCL14 CXCL8 CXCR4
DCLK1 DDX3Y DUSP4 DUSP6 EAF2 EGR3 ELK3 EMP1 ENO2 EPHA2 EPHA3 EREG ETNPPL ETV5 F2RL1 FABP5 FOSL1 FZD10 GABRP GAS7 GOLT1B HBEGF HMGA2 HOXA5 HOXB2
IER3 IGF2BP3 ISG20 ITGA6 JUN KLF4 KRAS LEF1 LGALS3BP MAFF MARCKS MARCKSL1 MCL1 MMP1 MT1H MYC NAV3 NT5E NTRK2 OASL PCSK1 PHLDA1 PHLDA2 PIP PLAT
PLAU PLAUR PLCB1 PMAIP1 PPFIBP1 PROM1 PTGER4 PTHLH PTPRN2 PTX3 PYROXD1 RASA1 RECQL REXO2 RGS1 RGS10 RGS4 RND3 RTN1 SAT1 SMAD3 SMURF2 SNAP25 SORL1 SOX9
SPRY2 SPRY4 SRPX2 STX1A SYT1 TCIM TCN1 TIAM1 TLR4 TM4SF1 TMEM123 TNFRSF10B TNFSF10 TOP1 TRD TRDV3 TRIB2 TSPAN5 VCAM1 VCAN YWHAE
